Gene list: Bezafibrate-100 mg/kg in Corn Oil-Rat-Kidney-1d
Species: Rattus norvegicus
Database: Enrichr library DrugMatrix
Set type: genes differentially expressed in rat or human cells and tissues after a compound
Resource: https://ntp.niehs.nih.gov/drugmatrix/

Up-regulated or higher (279):
Abhd8, Abtb2, Acaa1b, Acaa2, Acadl, Acadm, Acadvl, Acox1, Acsl1, Acsl3, Acyp1, Adh1c, Adora3, Adtrp, Aif1, Akr1b1, Akr7a3, Alpk3, Anapc2, Ankrd13c, Anp32e, Araf, Arfgef1, Asic3, Asxl1,
Atp1b1, Atp5mc3, Atp6ap2, Baat, Banf1, Baz1b, Bkgd, Bpnt1, C1h11orf58, C1qbp, Capn15, Cav1, Cdc42, Cdipt, Cdk5, Cdkn2c, Cdv3l1, Chmp5, Chst10, Ciao2b, Cib1, Cidea, Cisd1, Clcn1, Clpx,
Clybl, Comt, Cpt1a, Csde1, Ctsf, Dapk1, Ddx24, Ddx50, Decr1, Dlat, Dusp2, Dync1i2, Echdc1, Ehhadh, Eif3h, Eln, Ephx1, Ephx2, Esd, Faap24, Fabp4, Fam98a, Fars2, Fasn, Fastkd2,
Fbxo9, Fcf1, Fcgrt, Fhl1, Flna, Foxa3, Fth1, Furin, Gars1, Gask1b, Gc, Gclm, Ghdc, Gk, Glod5, Glul, Gpha2, Gpx2, Gpx3, Gsr, Gstp1, Gstt3, Guk1, Hacl1, Hadh,
Hadhb, Hddc3, Hmga2, Hmgn1, Hnrnpm, Hrg, Hsd17b10, Hspa2, Hspa8, Hspe1, Ibsp, Idi1, Igfbp5, Inhbe, Inmt, Isg20l1, Isyna1, Ivns1abp, Kank1, Katnbl1, Kcna2, Kcnt1, Kctd6, Klf9, Kmt2b,
Kti12, Lage3, Ldha, Ldhal1, Lman1, Lsm5, Lypla2, Maf, Mag, Med1, Mgat3, Mlycd, Mmp2, Mrfap1, Mrps30, Mrps5, Msl2, Mtarc1, Mterf4, Myh11, Nat8f3, Ndufa3, Ndufa5, Ndufb11, Ndufb5,
Ndufb8, Neurl2, Nlgn2, Nomo1, Npc2, Nprl2, Nptxr, Nr1h4, Nudt7, Odc1, P2rx2, Pabir1, Pacc1, Pah, Palm2akap2, Papss1, Paxx, Pck1, Pcmtd2, Pcsk7, Pecr, Perp, Pgcka1, Pip5k1c, Pitpnb,
Pkd2, Pklr, Plaat3, Plat, Plpbp, Plpp3, Plpp6, Pmp22, Pnpla2, Popdc2, Pou6f1, Ppargc1a, Ppcs, Ppp2cb, Ppp4r3a, Psat1, Psma4, Ptcd3, Ptpn7, Pum2, Pxmp4, Pyroxd2, Rai14, Rapgef5, Rbbp7,
Rbm39, Rbp1, Ren, Rere, Rhoc, Rpl23, Rps19, Rps20, Rps5, Rps6, Rrp7a, S100a4, Sars1, Scn4a, Sec23b, Serpini2, Sert1, Shmt2, Slc25a30, Slc25a45, Slc29a3, Slc38a2, Slc4a4, Slk, Slpi,
Smad5, Smagp, Smc3, Snw1, Snx3, Sod1, Sostdc1, Spag9, Sparc, Sparcl1, Spon2, Src, Ssna1, St3gal6, Stard7, Stt3b, Dst, Swi5, Tacr1, Taf4, Tceal9, Tcp1, Tent4b, Timm8a1, Tle5,
Tln2, Tmed9, Tmem150a, Tmem50a, Tmem82, Tnf, Tns1, Tomm22, Tor1aip1, Tpd52l2, Tpm2, Tprg1l, Trappc13, Tsc22d4, Tubb4b, Txn1, Ubald1, Ube2f, Ubl3, Ucp1, Ugdh, Usp21, Usp5, Vdac2, Vnn1,
Vps51, Wdfy1, Wdr36, Zc3h15-ps3

Down-regulated or lower (321):
Aadat, Abca2, Abcb10, Abhd14b, Acat1, Acp5, Acsl4, Acsm2, Acss2, Acta2, Acy1, Agtrap, Agxt2, Ahcy, Aifm1, Ak3, Akr1a1, Aldh6a1, Amacr, Anapc11, Anapc5, Anpep, Ap2m1, Apoe, Arf5,
Aspa, Aspg, Atp5f1c, Atp5f1d, Atp5mc1, Atp5mc2, Atp5mf, Atp5pb, Atp5po, Atp6v0e2, Atp6v1h, Bckdhb, Bckdk, Bnip3l, Bri3, Bsg, C18h18orf32, C5h1orf210, Calb1, Canx, Ccn2, Cd63, Cdc50a, Cdo1, Cela1,
Ces1c, Cfl1, Chpt1, Ciao2a, Cltc, Cltrn, Cmpk1, Cndp1, Coa5, Cops9, Cox5a, Cox7a2l, Cox7b, Cpeb4, Cpq, Crym, Cryz, Csrp1, Cth, Ctsc, Ctsh, Ctsl, Cubn, Cxcl12, Cyb5a,
Cycs, Cyp2e1, Cyp4a8, Dao, Dcxr, Defb1, Dek, Dhtkd1, Dio1, Dmgdh, Dnpep, Dnttip2, Dpp4, Dpp7, Dstn, Dusp11, Echs1, Eci3, Eef1b2, Eef1g, Egf, Ehd1, Eif2s1, Eif5, Emc10,
Emc3, Enpep, Espn, Ethe1, Exosc4, Ezr, Fah, Fahd1, Fahd2a, Fam120a, Fbp1, Fbxl5, Fbxo22, Fbxw5, Fibp, Fmo3, Folr1, G0s2, G6pc1, Galnt11, Gamt, Gatad1, Gatm, Gchfr, Gclc,
Gdi2, Ggh, Gsta2, Haao, Hao2, Hbp1, Hibadh, Hmgb1, Hnmt, Hoga1, Hsd11b2, Iah1, Id2, Idh3g, Igfbp3, Immt, Isoc2b, Itgb1, Itm2c, Kdelr1, Khk, Kiaa1191, Pnp, Krt7, Lamp1,
Ldhb, Ldhd, LOC100910973, LOC103690178, LOC685548, Lrp2, Lypla1, Lyz2, Macrod1, Maf1, Mdh2, Mgat4b, Mgst1, Mpc1, Mpp1, Mpst, Mrpl28, Mrpl53, Mrps7, Msrb1, Mtch2, Myh9, Naxe, Ncbp1, Ndfip1,
Ndrg1, Ndufs2, Nedd4, Nedd8, Nherf1, Ninj1, Nit1, Nit2, Nnt, Nr2f6, Nudt4, P4hb, Park7, Pdcd6ip, Pdia3, Pdk2, Pdzk1ip1, Pfdn5, Pgam1, Pgap6, Pgk1, Pgrmc1, Plac8, Plbd2, Plekhb2,
Pllp, Plpp2, Pnrc1, Ppp1ca, Ppp1cc, Prdx1, Prdx2, Prodh2, Prph, Prxl2b, Psmb10, Psmb3, Psmb4, Psme1, Psph, PTHR1, Pts, Pttg1ip, Rab11a, Rab11b, Rab29, Rack1, Retsat, Rexo4, RGD1561181,
RGD1565889, Rida, Rin2, Rnf5, Rpl10, Rpl10a, Rpl12, Rpl21, Rpl29, Rpl32, Rpl35a, Rpl39, Rpl6, Rps10, Rps15, Rps17, Rpsa, RT1-Da, Rtl8a, Samm50, Sar1b, Sccpdh, Scoc, Sdf2l1, Sdhd,
Selenbp1, Selenof, Selenop, Sephs1, Serf2, Sesn1, Sgta, Slc19a1, Slc22a18, Slc22a2, Slc25a10, Slc25a3, Slc2a5, Slc37a4, Slc38a3, Slc3a1, Slc3a2, Slc66a2, Slc6a8, Slc7a12, Slc7a7, Slc7a9, Slco1a1, Slco1a8, Snapin,
Spp1, Srsf5, Stmn1, Sult1c2a, Sypl1, Taldo1, Tarbp2, Tbc1d14, Tff3, Tfrc, Thada, Thnsl2, Timm13, Timm23, Tmbim6, Tmed10, Tmed2, Tmem14c, Tmem223, Tmem256, Tmlhe, Tollip, Tomm20, Tpt1, Trappc6a,
Tsc22d1, Tsc22d3, Tst, Tuba1b, Txndc12, Txnip, Uap1l1, Ube2r2, Ugp2, Umod, Upb1, Uqcc2, Uqcrc2, Uqcrh, Use1, Uso1, Vkorc1, Vps29, Xylb, Ybx1, Zfp36l1
